# TOMM40

Organism: Homo sapiens
Source: CM4AI KOLF21J CRISPRi Gene Perturbation Atlas, Harmonizome

Up-regulated genes (544):
ACP7, ADAM8, ADCY4, ADCYAP1, ADRB1, AEBP2, AEN, AFF1, AGAP1, AKIRIN1, ALAS2, ALOX5, ALS2CL, AMH, AMN1, ANG, ANKRD12, ANKRD13C, ANKRD27, ANXA13, AOC1, AP1S2, AP3S1, APH1B, AQP5,
ARHGAP5, ARHGEF7, ARID4A, ARL8B, ARMC5, ARSB, ASB14, ASB16, ASS1, ATF3, ATF5, ATG4A, ATP1A3, ATXN2, ATXN7L1, AUTS2, AVL9, AVPR1B, B3GNT8, BACH2, BBS5, BBS9, BCL2L11, BCL9L, BDNF,
BEX2, BICD1, BMPR1A, BNIP3, BOLL, BPIFB3, BRWD1, BSDC1, BTBD18, BTG1, C11orf91, C12orf57, C1orf54, C1orf87, C21orf140, C2orf80, C3orf80, C9orf72, C9orf85, CABIN1, CADPS2, CAMK2D, CAMLG, CAPN1, CAPZB,
CARD16, CASP3, CATIP, CCDC77, CCER2, CCL5, CCNB1IP1, CCNG1, CCNG2, CCNI, CCNT2, CD19, CD7, CDAN1, CDC23, CDCA7L, CDH17, CDIP1, CELF2, CER1, CFAP100, CFAP97, CHD2, CHRM3, CHST9,
CKB, CLCN7, CLEC4A, CLEC4D, CLGN, CNIH4, CNR1, CNTNAP3C, COL6A3, CPLX1, CREBRF, CSH2, CXCR4, CYB561D1, CYP2C18, CYSLTR1, DCAF10, DDIT3, DDIT4, DEFB107B, DENND1B, DENR, DEPDC4, DESI2, DHRS7,
DKK2, DLK1, DMBX1, DRC1, DSG3, DSP, DTNA, DTNB, DTX3, DUSP10, DUSP8, DYDC1, DYNC2I1, ECM1, EDEM1, EDIL3, EDN2, EEF1A1, EEF1D, EFNA5, EIF1, EIF2S3, EIF4EBP3, EMP3, ENO2,
EOMES, ERICH6, ERP29, ERVV-1, ESAM, ESYT2, EXOC3L1, FAHD1, FAM178B, FAM81A, FAS, FER1L5, FGD6, FGF13, FGF18, FGF9, FLCN, FLI1, FLNC, FLRT1, FN1, FNDC9, FOLR1, FOXR1, FSCN2,
FTH1, FTL, FZD7, G6PC3, GADD45G, GALNT17, GANAB, GARS1, GATAD1, GCKR, GDF15, GFY, GGT7, GJC3, GLUD2, GOLGA8T, GOSR1, GPN1, GPR137C, GPR149, GREM1, GRID2, GRIK2, GRIN3A, GTF2H4,
GULP1, H4C15, HAO2, HERC4, HIPK4, HLA-A, HLA-E, HMGA1, HRK, HSPA9, HSPB2, IARS1, ID1, IER5L, IFIT2, IFITM1, IGSF21, IL1R1, IL6, INHBE, INVS, IRGM, ITFG1, ITGB8, JUND,
KCNH5, KCNH8, KCNT2, KCTD4, KIAA0825, KIF1A, KIF5C, KLF6, KLHL24, KLHL33, KLRD1, KRT18, KRT19, L3MBTL3, LAMC1, LAMP2, LAT, LCORL, LHX5, LINGO2, LIPH, LKAAEAR1, LMOD2, LMOD3, LOC122455342,
LOXHD1, LRIF1, LRP1B, LRRC61, LRRC73, M6PR, MAB21L1, MAFG, MAMDC4, MAP1B, MAP3K8, MAPK13, MCCC1, MDM2, MEF2A, MEX3A, MIMS2, MLLT10, MMP17, MMP3, MOK, MPDU1, MROH1, MSC, MTHFD2,
MUC6, MYBPHL, MYL10, MYL12A, MYL5, N4BP2L2, NAMPT, NARS1, NAT2, NAXE, NEMP1, NFKB2, NIBAN1, NIPA1, NIPAL4, NMUR2, NOD2, NOPCHAP1, NOS1AP, NOTCH2NLR, NPDC1, NPY1R, NPY5R, NRP2, NRSN1,
NTSR2, NUDT5, OGFOD2, OLFM2, OR2A5, OR51I2, OR52E5, OTOGL, P2RY13, P4HA2, PARP3, PATJ, PCDH11X, PCDHGA1, PCDHGB4, PDP1, PECAM1, PFDN5, PGPEP1, PGRMC2, PHYHIPL, PKD2L1, PLAAT3, PLK3, PLPP1,
PLSCR1, PMAIP1, POTEI, POU5F1, PPARGC1A, PPL, PPM1H, PPM1M, PPP1R15A, PRB3, PRDM6, PRR16, PRRT1B, PSAT1, PTAR1, PTCHD4, PTGER4, PTPRG, PTPRM, PTPRN, RAB12, RAB1A, RAB1B, RAB7A, RACK1,
RAD51AP2, RAI1, RALYL, RAPH1, RASL10B, RASSF5, RB1CC1, RBFOX1, RBM4, RBMS2, RBPMS, RCN1, REP15, RFTN2, RGS16, RHAG, RIBC2, RIMS2, RNF41, RNH1, RORA, RPL10, RPL11, RPL12, RPL13,
RPL13A, RPL14, RPL15, RPL17, RPL18, RPL18A, RPL21, RPL22, RPL23, RPL26, RPL27, RPL27A, RPL28, RPL30, RPL31, RPL35A, RPL36A, RPL37, RPL39, RPL3L, RPL41, RPL5, RPL7, RPL8, RPL9,
RPLP2, RPS10, RPS11, RPS12, RPS14, RPS15, RPS16, RPS17, RPS18, RPS19, RPS2, RPS20, RPS23, RPS24, RPS27A, RPS28, RPS29, RPS3, RPS3A, RPS4X, RPS6, RPS7, RPS8, RPSA, RSL24D1,
RSPH14, RTN4RL1, RYR3, SACK1A, SAMD11, SAMD12, SAP30, SARS1, SAT2, SBF2, SCLY, SCPPPQ1, SCRN1, SDC4, SDSL, SEC62, SECISBP2, SELENOS, SEMA3E, SEMA6A, SERINC3, SERPINA5, SERPINB9, SGCG, SH3PXD2B,
SHMT2, SIX3, SKIL, SLC17A7, SLC1A5, SLC25A6, SLC30A5, SLC38A3, SNCA, SNX25, SOCS2, SOX14, SOX4, SPATA45, SPATC1L, SPEGNB, SPOCK2, SPRY1, SQOR, SQSTM1, SRRM5, STK17A, STX10, STX17, STX3,
SYN3, SYT3, TAC1, TACSTD2, TBC1D21, TBR1, TCEA1, TCF3, TDRD10, TECTA, TEF, TENM2, TENT4B, TEX35, TEX53, TEX9, THNSL2, THOC1, TM7SF3, TMC8, TMEM121, TMEM254, TMEM63B, TMEM64, TMTC1,
TNC, TNFRSF19, TNFSF9, TPT1, TRABD, TRAF3IP3, TRIB3, TRIM73, TRIML2, TSEN15, TSKS, TSPAN19, TSPAN31, TTC22, TTC36, TTLL2, TXNDC11, UBA52, UBC, UCN, UGP2, UPP1, USP53, UST, UTF1,
UTS2, VIPAS39, VPS13C, VSIG8, WNT3, WNT9B, XKR4, YPEL5, ZDBF2, ZFP36L2, ZMAT3, ZNF256, ZNF471, ZNF485, ZNF597, ZNF75D, ZNF804B, ZNF98, ZXDC
